Organism: Mus musculus (genes given as human orthologs)
Source: Harmonizome dataset GEO Signatures of Differentially Expressed Genes for Gene Perturbations
Set type: gene perturbation
Association: gene-gene associations by differential expression of gene A following perturbation of gene B
Measurement: gene expression by microarray

Increased expression (184):
AARD, ABCC1, ADAMTS8, ADCK5, ADCY10, ALG11, AMFR, ANKS4B, ATG16L2, ATP6V0A2, ATP6V1C1, ATP6V1G2, B3GAT2, B4GALT6, BLOC1S2, C1QB, C1QTNF12, C8orf33, CABP7, CADM1, CADPS2, CATSPER3, CCDC187, CCT7, CD180,
CDCA3, CFH, CHAT, CHCHD7, CIB4, CLEC4D, CLEC5A, CLEC7A, CNGA2, COL14A1, DDX3Y, DDX52, DENND4C, DES, DNAH12, DNAJB6, DNER, DOCK6, DTX4, DUOXA2, DUS1L, EEA1, EIF4B, ENDOG, ERMAP,
FABP7, FAM78A, FEV, FKBP6, FOXA3, FOXD1, FYB1, GHSR, GKAP1, GPM6A, GPR137C, GRHL3, GRP, H3C1, HAO2, HDAC1, HERC6, HLA-DOB, HMGCLL1, HMGCS2, HOGA1, HOXB5, HOXB7, HTT, IFITM3,
IL1R2, IL5, IRF6, ITGA2, ITGA6, ITGB1BP2, KCNA5, KDM5D, KLC4, KPNA6, LHCGR, LIMS2, LIPA, LOC728392, LPCAT3, LRIT2, LRP8, LTB4R, LYPLAL1, MAP3K3, MAPK8, MAPKAPK3, MDH1, MED19, MKRN3,
MLC1, MMADHC, MMP12, MPEG1, MRGPRX3, MRPL30, MRPL34, MTG1, MYO3A, MYO5A, NANP, NAPA, NAPB, NEK7, NFE2, NRK, NTF3, NTS, PALS1, PAPPA2, PBX3, PCMTD2, PIK3CA, PIP5KL1, PM20D2,
POLR3K, POMP, PPP1R26, PPP4R3B, PRICKLE1, PRMT3, PSMC5, PTPRU, RASAL2, RBBP9, RBM12, RBM22, RGS5, RIMOC1, SAMD12, SCLT1, SECTM1, SFRP4, SFT2D3, SH2D3C, SIGLEC8, SLC35F3, SLC36A2, SLC52A3, SPAG16,
SPC24, SRRT, SV2A, SVIP, SYS1, SYT14, SYT16, TADA2A, TANGO6, TAS2R1, TBCE, TBX1, TCHHL1, THOC1, THRAP3, TMT1A, TNFRSF18, TOX, TPMT, TRIM41, TUBB4A, UBFD1, UPK2, VSIG4, WWTR1,
XYLT2, YWHAZ, ZFAND3, ZFP36L1, ZFP69, ZMYND12, ZNF560, ZNF665, ZNF786

Decreased expression (288):
AADAT, ABCG5, ABHD13, ACBD7, ACTL7A, ACY3, ADAMTS1, ADAR, ADGRG2, ADIPOQ, AHRR, AMBN, ANGPTL7, AP1S2, APBA3, APH1A, ARCN1, ARL6, ASTN1, ATAD3A, ATP1B4, AZGP1, BNIP2, CA6, CABLES1,
CACNA2D3, CADPS, CASP2, CCDC17, CCDC73, CCL1, CCR6, CD2, CD48, CDC5L, CDH15, CDH17, CDS2, CEACAM20, CETN3, CHCHD5, CILP2, CISD2, CLDN10, CLEC11A, CLEC4F, CNBP, CNR2, COCH, COPB2,
CORIN, CPA4, CPXM2, CSPG5, CST9L, CTXN2, CXCL14, CXCL6, CYB561D2, CYP2F1, DKKL1, DLGAP3, DLX6, DNM1L, DPP6, ELOC, ELOVL1, EMILIN2, EPHA10, EPN2, ERBB4, EXOSC1, F5, FAF1, FAM110B,
FAM3C, FAM43A, FBXL7, FBXO9, FCF1, FCMR, FGD2, FMNL2, GABRQ, GALNT13, GLMN, GNGT2, GPATCH8, GPR137, GSX2, HAAO, HABP2, HACD1, HAS2, HINFP, HNRNPR, HOXD13, HRAS, HS3ST3A1, HSD17B4,
HSPB9, IFNB1, IGSF5, IL11, IL21, IL33R, IL36B, IQCK, ITGA7, ITM2B, KCNH8, KDM4C, KERA, KIAA0753, KLF11, KMT2C, KRT36, KRT73, LAG3, LAMA4, LBX2, LDHAL6B, LEKR1, LHX9, LIN28B,
LOC100129924, LOC101928991, LPAR3, LRRC8D, LRRN4, LRRTM3, LUC7L3, LY9, LYG1, LYL1, MATR3, MED20, METRN, METTL25B, MFAP1, MGST2, MLKL, MMEL1, MMP13, MMP3, MORC1, MPHOSPH10, MRGPRF, MRPL40, MRPL47,
MRPL55, MSLN, MTRF1L, MYO1A, MYT1, N4BP2L2, NAA15, NAE1, NEDD9, NINJ2, NMUR1, NRAP, NUDT18, NUF2, OLA1, OPTC, OTOP2, PABPC5, PAPOLB, PARK7, PCDH9, PCF11, PDCL2, PDE6A, PDGFRA,
PDLIM7, PENK, PGBD5, PGPEP1, PHAX, PIK3C2G, PIM1, PIWIL4, PKHD1L1, PLAC8L1, PLEKHJ1, PNLIPRP1, POLD3, POU4F2, POU5F2, PPIB, PPP1CA, PPP1R14D, PPTC7, PRCC, PRRX2, PTCRA, PTK6, PTP4A2, PTRHD1,
PUS3, QRFPR, RAD54L, RALYL, RNF5, RPS25, RRP15, RSPH1, RTN4RL2, RXYLT1, SCGN, SDC3, SEC14L5, SERTAD4, SF3B3, SFRP2, SKA2, SKA3, SLC10A6, SLC25A51, SMAGP, SMCO3, SMIM22, SNPH, SNRPN,
SNX10, SNX14, SNX8, SOS2, SOX30, SPATA18, SPIN1, SPINK1, SPINK5, SPOCK3, SPRR3, SRC, SRSF4, ST14, STC1, STK16, TAC3, TACR2, TAF1, TAF13, TAPT1, TCF12, TDP2, THBS4, THEMIS2,
TM2D2, TM4SF20, TM4SF4, TMEM131L, TMEM14A, TMEM178A, TMEM26, TMEM44, TMEM51, TMEM67, TMF1, TNFSF11, TNN, TREML1, TRPC5, TSTD2, TTLL1, TYW3, UBE4A, UBN1, UBXN7, ULK3, UTP20, VDR, VGLL2,
WNT10A, WRNIP1, ZC3H7A, ZDHHC19, ZKSCAN3, ZNF513, ZNF551, ZNF583, ZNF644, ZNF830, ZSCAN20, ZSWIM4, ZUP1

Set: IRAK4_Deficiency_GDS2641_653_mouse_Embryonic fibroblasts
Study: GDS2641
Link: http://www.ncbi.nlm.nih.gov/geo/query/acc.cgi?acc=GDS2641
